Silenced gene: RBM26
Species: Homo sapiens
Database: CM4AI KOLF21J CRISPRi Gene Perturbation Atlas, Harmonizome

Up-regulated genes (260):
ABCG5, ABHD12B, ACER1, AKAP12, AKR1D1, ALDH3A1, ANKLE1, AP2A1, APOC2, APOH, ARFGAP1, ARHGAP15, ARHGAP36, ARHGEF40, ARL14EPL, ASCL1, ASCL2, ASCL5, ASDURF, ATP11C, ATP6V0E2, BDNF, BLOC1S2, BTNL2, C13orf46,
C2CD4A, CACNG2, CBLN3, CC2D1B, CCN3, CD19, CD68, CD79A, CELF3, CFAP45, CFAP58, CIDEA, CLEC18C, CMA1, COPZ2, COXFA4L3, CPSF4L, CREB1, CRX, CSAG3, CSMD3, CST5, CTDP1, CTSB, CTSS,
DAPP1, DBH, DEFB107B, DKK2, DLGAP1, DPCD, DQX1, DUSP9, EDDM3A, EFCAB12, EHF, ELFN2, EPOP, EREG, ERICH3, ERICH6B, ERMN, ERVFRD-1, ERVW-1, ESYT1, ETV7, F7, FABP1, FAM131C, FAM209A,
FAM81B, FAM90A26, FCHO2, FCMR, FMOD, FOLR1, FOXL1, FUNDC2, GABRA5, GAL, GALR3, GAS2L2, GATAD2B, GBA3, GBP3, GBP6, GJA5, GJB1, GJC2, GNAI1, GOLGA6L7, GOLGA8N, GPAT2, GPRC5A, GRID2,
GTPBP8, HBZ, HEATR1, HKDC1, HMGCR, HTR1B, ICE1, IDI1, INSC, IRF8, ISL1, ISL2, ITGA10, ITGAD, ITK, IZUMO4, KLC2, KLHL1, KLHL6, KLHL8, KLK6, KLRF1, KRTAP10-2, LEFTY2, LMOD3,
LOC114841035, LRRC43, LRRC73, LY6S, LY96, MAFB, MARCO, MINAR2, MIOX, MIPEP, MLN, MOGAT3, MOGS, MT4, MTMR11, NACA2, NARS1, NELL1, NFILZ, NKX2-4, NOTCH2NLR, NPB, NPFFR1, NPY2R, NRAP,
NRROS, NWD1, OCLN, OLR1, OR2AJ1, OR2L2, OR51M1, OR7C1, OSR1, OTOF, PABPC1L2B, PARD6B, PCDHA11, PCDHAC2, PCDHGB7, PF4V1, PIGC, PLCD4, PLEK2, PLEKHO1, PLGLB1, PLXNB3, POSTN, POU2AF1, PPP1R37,
PRAP1, PRSS54, PTK6, PTPMT1, PXDC1, RAB3A, RASAL3, RBM39, REG1A, RENBP, RETREG3, RIOX1, RPL3L, RPUSD2, RTL9, SAA4, SAMD15, SAPCD1, SAYSD1, SCARA5, SCGB1A1, SCGN, SELENOM, SERPINB1, SH2D1B,
SH2D6, SIAH3, SIGLEC15, SLC22A24, SLC22A7, SLC25A18, SLC25A24, SLC25A41, SLC34A2, SLC52A1, SLC6A9, SLC7A13, SLFN11, SORCS3, SPEF1, SPMAP2L, SPON2, STYXL2, SYCP1, TAL2, TAPBPL, TAS2R46, TAT, TBATA, TBX1,
TCF24, TDO2, TEKTL1, TENT5D, TEX35, TFPI, THEM5, THSD1, TJP2, TLR6, TMCO2, TMEM156, TMEM191B, TMEM217, TMEM40, TNFSF14, TP53AIP1, TPBGL, TPTE, TRIM29, TRIP13, TRPC7, TSSK1B, TTC22, TUBA4A,
TUBB2B, UCP1, USP22, XCR1, ZNF280D, ZNF32, ZNF33A, ZNF7, ZNF737, ZPLD1
